LJP006 MCF10A 3H-BMS-387032-0.37
Homo sapiens, Enrichr library LINCS L1000 Chem Pert

Set type: genes differentially expressed after treatment with a drug or compound
Resource: https://clue.io/

Up-regulated or higher (38):
ADD3, ALOX5AP, ANOS1, ANXA4, BCAT1, BST2, CARMIL1, CHMP5, COLEC12, COMP, CYFIP1, DMBT1, DNTT, DUSP22, EIF5A, ENO1, FLNB, GPRC5B, GSTM3, IFI6, IFITM1, ISG15, ISYNA1, LAPTM4B, LEF1,
LYPLA1, MAF, MARCKS, MX1, NELL2, NLRP2, NPDC1, NREP, SPARC, TKTL1, TNFSF10, TPD52, UCHL1

Down-regulated or lower (65):
ADRB2, AREG, ARHGEF2, ARID4B, AURKA, BASP1, BTG1, CCL18, CCL19, CCNF, CDC42EP4, CEBPB, CEP57, CSNK1D, CSTA, CXCL12, CXCL9, DDIT4, DNAJB1, DUSP6, EIF5, ENPP2, FLRT3, FOXO3, HLA-DQA1,
HOXA5, HSP90AA1, HSPA6, HSPA8, HSPH1, IER5, KLF4, KLK5, KRT14, KRT23, KRT6B, MAPT, MID1IP1, MYC, NET1, NFIL3, PDZK1, PELO, PERP, RGS2, RND3, RRS1, S100A8, SERPINA1, SERPINE1,
SMURF2, SPRR1B, SUV39H1, TDO2, TFAP2C, TGIF1, TIMM9, TLK2, TMEM176A, TMEM176B, TPBG, TSC22D2, USP1, WEE1, ZBTB16
